Organism: Homo sapiens
Source: Harmonizome dataset Carcinogenome Chemical Perturbation Carcinogenicity Signatures
Set type: small molecule perturbation
Association: gene-small molecule perturbation associations by differential expression of gene following small molecule perturbation
Measurement: gene expression by L1000 assay

Increased expression (43):
CNPY3 KCNK1 FCHO1 INPP4B CCDC92 MOK CXCL2 NOTCH1 CASP2 VAT1 ST3GAL5 P4HTM CCL2 SOCS2 CBR3 NMU STIMATE ATP11B CDC45 TXNRD1 RAP1GAP ZNF652 DIPK1A TIMM17B CRYZ
NFATC4 LPAR2 CYCS GPER1 LCN2 KIFBP MVP VPS28 PLS1 FAH ZFP36 CTSL MTERF3 TRMT2B BPHL ZNF589 GARRE1 STAP2

Decreased expression (29):
- NGRN (neugrin, neurite outgrowth associated)
- IARS2 (isoleucyl-tRNA synthetase 2, mitochondrial)
- ACAA1 (acetyl-CoA acyltransferase 1)
- PKIG (cAMP-dependent protein kinase inhibitor gamma)
- ADI1 (acireductone dioxygenase 1)
- ARID5B (AT-rich interaction domain 5B)
- RGS2 (regulator of G protein signaling 2)
- CD320 (CD320 molecule)
- HERPUD1 (homocysteine inducible ER protein with ubiquitin like domain 1)
- OXA1L (OXA1L mitochondrial inner membrane insertase)
- TLR4 (toll like receptor 4)
- GOLT1B (golgi transport 1B)
- ISOC1 (isochorismatase domain containing 1)
- PSRC1 (proline and serine rich coiled-coil 1)
- PDHX (pyruvate dehydrogenase complex component X)
- TBC1D10C (TBC1 domain family member 10C)
- TATDN2 (TatD DNase domain containing 2)
- MELK (maternal embryonic leucine zipper kinase)
- TRIB3 (tribbles pseudokinase 3)
- DFFB (DNA fragmentation factor subunit beta)
- CTNNAL1 (catenin alpha like 1)
- NCAPD2 (non-SMC condensin I complex subunit D2)
- FHL2 (four and a half LIM domains 2)
- POLR1A (RNA polymerase I subunit A)
- CRELD2 (CRELD disulfide isomerase 2)
- LBR (lamin B receptor)
- TCTN1 (tectonic family member 1)
- HAT1 (histone acetyltransferase 1)
- ZNF226 (zinc finger protein 226)

Gene set: CRCGN014_HEPG2_24H:C17
indole 40.2 um perturbation at 24 h in HEPG2 (Carcinogenome)
